# GLIS2 KO MOUSE GSE6113 CREEDSID GENE 2133 UP

Organism: Mus musculus (genes given as human orthologs)
Source: ChEA3 benchmark signatures
Content: genes that go up after a single transcription factor is knocked out, knocked down or overexpressed (GEO study)

Genes (279):
AARS1, ACTA2, ACTB, ACTG1, ADAM19, ADCY7, ADH1A, ANXA1, ANXA2, ANXA6, AOC1, AP2S1, APOE, ARF3, ARPC1B, ARPC2, ATP6AP2, ATP6V0B, B2M, BGN, BST2, BUD31, C1QA, C1QB, C1QC,
C1QTNF5, C3, CALM2, CAPNS1, CAPZB, CCDC80, CCL19, CCL5, CCN2, CD14, CD24, CD63, CD74, CD99, CDC37, CHMP2A, CLDN7, CLU, COL18A1, COL3A1, COL4A1, COL6A1, COL6A2, CPE, CRIP1,
CRLF2, CST3, CTDSP2, CTSD, CTSS, CX3CL1, CYBA, CYGB, CYP1B1, DAB2IP, DBI, DCN, DKK3, DPYSL3, DYNLL1, ECM1, EEF1D, EFEMP2, EIF3F, ELOB, FABP4, FBLN5, FBN1, FDPS, FLII,
FN1, GNS, GPX1, GRN, GSN, GSTM1, GUCA2B, H3-3B, HAVCR1, HMGN2, HNRNPA3, HNRNPAB, HSP90AB1, HSP90B1, HSPA1B, HSPA5, HSPB1, ICAM1, IER3, IFI27, IFITM1, IFITM3, IGFBP2, IGFBP7, ILK,
INPPL1, IRF7, JUND, KCTD10, KCTD12, KLF2, KLHL9, KRT20, KRT7, LAD1, LBH, LEPROT, LGALS1, LGALS3BP, LITAF, LOXL1, LRP1, LRRC4C, LSP1, LTBP4, LY6E, MAGED2, MAL, MAN2A1, MAP1LC3A,
MAP7D1, MARCKS, MBNL2, MDK, MGP, MKI67, MMP14, MORF4L2, MRPS16, MT1A, MUC1, MYH11, MYH9, MYL12A, MYL6, MYL9, NEDD8, NENF, NFKBIA, NOP53, NPC2, NSA2, NUDT4, NUPR1, PABPC1,
PCDHGA10, PCOLCE, PDGFRA, PDGFRB, PFKP, PFN1, PGAM1, PIEZO1, PLAC8, PLPP1, PLSCR1, PLTP, PNPT1, POLR1D, PPIA, PPP1CA, PRDX2, PRELID1, PRKAR1A, PSMB1, PSMB8, PSMD1, PTGDS, RAB15, RACK1,
RAN, RARRES2, RASL11B, RERE, RPL10A, RPL12, RPL13, RPL18, RPL18A, RPL22, RPL23, RPL24, RPL27A, RPL30, RPL31, RPL32, RPL35, RPL36A, RPL36AL, RPL37, RPL39, RPL4, RPL6, RPS10, RPS11,
RPS13, RPS14, RPS15, RPS16, RPS17, RPS18, RPS19, RPS20, RPS21, RPS24, RPS26, RPS27, RPS27A, RPS29, RPS4X, RPS5, RPS7, RPS9, RRAS, RUFY1, S100A11, S100A13, S100A6, SCYL1, SDCBP,
SEPTIN4, SERF2, SERINC2, SERPINE2, SERPING1, SFR1, SFRP1, SH3BGRL3, SLC25A24, SMTNL2, SPARC, SPCS2, SPP1, SPRR1A, SPTLC2, SQSTM1, SRGN, SRRM2, SSX2IP, STAB1, TAGLN, TCEAL9, TIMP1, TMED9, TMEM176A,
TMEM176B, TMEM213, TMEM252, TMEM52B, TMSB4X, TNC, TOMM7, TPM4, TPT1, TRIM47, TSC22D1, TSC22D3, TSPAN8, TTR, TUBA1B, TUBA1C, TUBGCP3, TXNIP, UBA2, UBD, UQCC2, VBP1, VIM, WDR1, WDR77,
WFDC2, YWHAG, YWHAH, YWHAQ
